# LJP006 PC3 24H-PHA-793887-0.37

Organism: Homo sapiens
Source: Enrichr library LINCS L1000 Chem Pert
Set type: genes differentially expressed after treatment with a drug or compound
Resource: https://clue.io/

Up-regulated or higher (56):
ACTA2, ALCAM, AOPEP, ARHGAP29, ATP6V1D, BBLN, BCL3, CBLB, CCDC92, CD47, CD99, CDKN1A, EPCAM, G6PD, GLS, GRINA, GUK1, H1-2, H2AC6, H2BC12, H2BC12L, H2BC5, HOPX, HPGD, HTATIP2,
KRT19, KRT8, LMNA, LPL, MAF, MARCHF2, ME1, MGLL, MVP, NET1, OPN3, OXTR, PDGFC, PHKG2, PIK3C2B, PLIN3, POSTN, PRORP, RAB11FIP1, RAMP1, S100P, SEL1L3, SERPINE2, SLC1A1, SP110,
SPINK2, SPTSSA, TNS1, TP53I3, TUBB2A, ZMAT3

Down-regulated or lower (27):
- MMP1 (matrix metallopeptidase 1)
- TGFBR2 (transforming growth factor beta receptor 2)
- CFD (complement factor D)
- TCFL5 (transcription factor like 5)
- HNRNPD (heterogeneous nuclear ribonucleoprotein D)
- HMGB2 (high mobility group box 2)
- VAV3 (vav guanine nucleotide exchange factor 3)
- IL1B (interleukin 1 beta)
- SUB1 (SUB1 regulator of transcription)
- ANP32E (acidic nuclear phosphoprotein 32 family member E)
- CCNA2 (cyclin A2)
- SYNCRIP (synaptotagmin binding cytoplasmic RNA interacting protein)
- GSTZ1 (glutathione S-transferase zeta 1)
- ALDH1A1 (aldehyde dehydrogenase 1 family member A1)
- IGFBP1 (insulin like growth factor binding protein 1)
- HLA-DPB1 (major histocompatibility complex, class II, DP beta 1)
- NUCKS1 (nuclear casein kinase and cyclin dependent kinase substrate 1)
- MMP10 (matrix metallopeptidase 10)
- PCLAF (PCNA clamp associated factor)
- TPSAB1 (tryptase alpha/beta 1)
- TYMS (thymidylate synthetase)
- KIF14 (kinesin family member 14)
- TRMT5 (tRNA methyltransferase 5)
- HPRT1 (hypoxanthine phosphoribosyltransferase 1)
- CXCL8 (C-X-C motif chemokine ligand 8)
- ID1 (inhibitor of DNA binding 1)
- SLC7A1 (solute carrier family 7 member 1)
